# LJP006 SKBR3 3H-QL-X-138-3.33

Organism: Homo sapiens
Source: Enrichr library LINCS L1000 Chem Pert
Set type: genes differentially expressed after treatment with a drug or compound
Resource: https://clue.io/

Up-regulated or higher (49):
- AIM2 (absent in melanoma 2)
- APOLD1 (apolipoprotein L domain containing 1)
- BASP1 (brain abundant membrane attached signal protein 1)
- BCL6 (BCL6 transcription repressor)
- BTG1 (BTG anti-proliferation factor 1)
- CAV1 (caveolin 1)
- CCNG2 (cyclin G2)
- CDKN1B (cyclin dependent kinase inhibitor 1B)
- COL11A1 (collagen type XI alpha 1 chain)
- COL15A1 (collagen type XV alpha 1 chain)
- FABP4 (fatty acid binding protein 4)
- FNBP1 (formin binding protein 1)
- GARRE1 (granule associated Rac and RHOG effector 1)
- GAS1 (growth arrest specific 1)
- GATA3 (GATA binding protein 3)
- GPNMB (glycoprotein nmb)
- GRB7 (growth factor receptor bound protein 7)
- GRN (granulin precursor)
- GUSBP3 (GUSB pseudogene 3)
- HOXB7 (homeobox B7)
- IFITM1 (interferon induced transmembrane protein 1)
- IGF1 (insulin like growth factor 1)
- KIAA0485
- KMO (kynurenine 3-monooxygenase)
- LOC100272216
- MARCKS (myristoylated alanine rich protein kinase C substrate)
- MTUS1 (microtubule associated scaffold protein 1)
- NEDD9 (neural precursor cell expressed, developmentally down-regulated 9)
- NFATC2IP (nuclear factor of activated T cells 2 interacting protein)
- NPIPB3 (nuclear pore complex interacting protein family member B3)
- NRN1 (neuritin 1)
- RGCC (regulator of cell cycle)
- S100P (S100 calcium binding protein P)
- SAT1 (spermidine/spermine N1-acetyltransferase 1)
- SCGB2A2 (secretoglobin family 2A member 2)
- SERINC5 (serine incorporator 5)
- SLC38A1 (solute carrier family 38 member 1)
- SLC39A6 (solute carrier family 39 member 6)
- SYBU (syntabulin)
- SYT1 (synaptotagmin 1)
- TBC1D9 (TBC1 domain family member 9)
- TFPI2 (tissue factor pathway inhibitor 2)
- TNFRSF21 (TNF receptor superfamily member 21)
- TNFSF10 (TNF superfamily member 10)
- TSC22D3 (TSC22 domain family member 3)
- VWF (von Willebrand factor)
- WEE1 (WEE1 G2 checkpoint kinase)
- ZIC1 (Zic family zinc finger 1)
- ZNF160 (zinc finger protein 160)

Down-regulated or lower (45):
NTS, SLC39A4, MT1F, SFN, SERPINB5, OLFM4, LAPTM4B, ADIRF, IGKC, GLIPR1, TLR4, CASP1, HEPH, INPP5A, MT1E, FERMT1, DHCR24, SLC4A4, VCAM1, S100A2, PUF60, F2RL1, CSGALNACT1, JADE2, SLC27A2,
GNAI1, KRT6B, QDPR, DNAJB1, PRSS2, EXT1, WTAP, PTGER4, IGKV4-1, REG1A, NQO1, HPGD, CTSG, PLAC8, EPCAM, HSPA1A, FCGBP, PDLIM1, HOPX, IGHM
